Organism: Mus musculus
Source: Enrichr library RNAseq Automatic GEO Signatures Mouse
Set type: genes differentially expressed between conditions of a GEO RNA-seq study

Up-regulated or higher (249):
Gm42662 Gm8701 Gm44578 Pax5 Zfhx4 Gm14976 Ccdc141 Slf2 Lilrb4b Rnf40 GM17555 Usp8 Zfp532 Rpl6l Gm14367 Gm38356 Hsd3b2 Pramel40 Rab12 GM17615 Cacng7 Brd4 Trp73 Gm17954 GM21833
Septin11 Asah2 AC140325.3 Tmem183a Gm21034 Gnat2 P4ha3 Sgsm1 Mtfr1l Pramel53 Gna14 Smap2 Pnrc1 Obox4-ps21 Gm2316 Arl14epl 4921528I07Rik Tead3 Gm37102 Aig1 Lrrc4 Alyreffm4 Vmn2r12 Enox1 Pygo1
Speer5-ps1 Csrnp2 Trim15 Ss18l1 Bri3 Gm15844 Midn Gm8723 Alyreffm3 Syt13 Gm45105 Slc18a1 Tpte Gm9343 Pcgf3 Syt9 Shroom4 Adamts9 Gm43596 Mon2 Pramel41 Arf3 Gm8038 Selenow Cntnap1
Clec12a Clec16a Smarca2 Dux AC125178.3 Tbck Pir Cers4 Foxj3 Ccni Gm14735 Or2v1 Shc3 Pramel39-ps Htra1 Gem Srp72 Gm7957 Gm21370 Gm44984 Garre1 Tex35 Or52a24 Alyreffm5 Arhgap21
Dpysl3 Obox4-ps12 Il2ra Intu Rps27l Pramel54 Gm43498 Gm44922 Bsn Gapdhrt Mro Stxbp1 Spry4 Lrrc1 Duxf2 Zscan4e Psen1 Trbc1 Rem2 Gm6676 Kctd17 Cdc73 Klrb1 Zmat1 Cdk17
Septin3 Pramel49 U2af1l4 Obox4-ps15 Phf5a Gm13092 Gm4810 Frmd3 Angptl2 Prox1 Svopl A330044P14RIK Cxcl1 Trim24 AC140365.1 Gm21035 Eef1a1 D7Ertd443e Tacr1 Rnase6 Or5p60 Gm21033 Bag4 Pramel36 Wfs1
AC123873.1 Wasf2 Klhdc10 Gm43225 Klhl4 Calr4 Gm15276 Usp17le-ps Rab3il1 Duxf3 Gm6468 Gm21036 AC133095.2 Gm6348 Arl3 Xlr3c Prkx Zfp940 Obox4-ps28 Bcat1 Rab22a Epc1 Gm14895 AC163611.1 Dnajc5g
Obox4-ps16 Gm6346 Pramel45 Gm11281 Purg Ybx3 Sirpb1a Gm32983 Pramel43 Pramel50 Pramel46 Flrt1 Lhfpl1 Obox4-ps20 Necab2 Gm7647 Ccr3 Vwf BC085271 Tcl1b4 Gm15000 Csnk1a1 Gm4011 Gm8711 Sdhaf1
Golph3 Tgm3 Fry Gm16434 Bnip1 Pramel44 Pde5a Hdlbp Itga10 Arhgef37 Or4k35 Ces2b Grin3a Pigc Krtap4-26 Ybx2 Gbp4 Obox4-ps27 Obox4-ps14 BC080696 Gm14434 Drosha Cdc25b Pla2g4f Rdh1
Asb8 Hoxd9 Rad23b Tmem151a AC182748.3 Obox4-ps19 Fam229b Olfml3 Plscr2 Kera 6820431F20Rik Muc20 BC061212 Fbxo46 Ccz1 Xpo7 AC140325.4 Gm44248 Adam7 Gm3176 Gm12137 Shtn1 Pcdhb11 Hnrnpul1

Down-regulated or lower (250):
Trappc8, Eif3c, Zfp407, Zfp830, Glg1, Sft2d1rt, Ube2t, Rsrp1, Znhit1, Fmr1nb, Hnrnph2, Sirt7, Por, Ube2r2, Cox4i1, Smc3, Aasdhppt, Aifm1, Atg16l1, Fam72a, Cdc6, Cops3, Lbr, Scfd2, P4hb,
Riox2, Timm10, Depdc7, Hars1, Tubb4b, Rprd2, Aurkc, Slc75a1, Ints4, Rpl11, Snapc1, Mcfd2, Psmd12, Sall4, Lin52, Ifrd1, Spdl1, Utp15, Dkc1, Tmem70, Taf1b, Hnrnpk, Leo1, Ddx42, Zfp961,
Rbbp4, Eif2b4, Mavs, Irf1, Snupn, Nop58, Nxf1, Lyar, Gucy2e, Utp20, Atl3, Traip, Tor1aip1, Ogt, Cmtm6, Mettl16, H2-T22, Slc16a1, Ankrd50, Aplp2, Brix1, Anapc11, 2810021J22Rik, Mnat1, Galnt11,
Serpini1, Polr2d, Cdk5rap1, Orc1, Gtf2f1, Tada2a, Atp6ap2, Zp3, Eif2b2, Vcp-rs, Trap1, Rpf1, Arcn1, Abcf1, Cog8, Kif22, Sgo2a, Rpl10-ps3, Rbm15, Gm4767, Syt11, Mcm6, AC133103.6, Afg2a, Gm15459,
Pnisr, Slc25a17, Serbp1, Dgat2, Sack1d, Gxylt1, Psmd7, Tuba1c, Dtymk, AC132444.4, Brd8, Polr2b, Clta, Utp4, Atg4b, Pdha1, Mdm2, Dbt, Btbd1, Zfp960, Snrnp40, Cdk11b, Nsa2, Snx30, 2310057M21Rik,
Pik3c2a, Prdm4, AC125149.3, Psma1, Snrnp48, Nudt2, Hmgcr, Wdr53, Atp5f1d, Mysm1, Cd320, Fbxo5, Kbtbd3, Ppa1, Hps5, Icmt, Zfp958, Stt3a, Ckap2, Ppwd1, Trim59, Nxt1, Fam216a, Hspa8, Tmco1,
Prim2, Mrps15, Slc35b2, Pdia6, Kif4, Il1rap, Naa25, Aurka, Sumo2, Rpp38, Senp5, Atp6ap1, Hyou1, Mcm3, Nat10, Nup43, Tmem59, N4bp2l2, Srsf7, Cct3, Odc1, Frg1, Hsph1, Sugt1, Slc39a9,
Nolc1, Brd9, Haus3, Psma5, Cul2, Kif11, Nmd3, Pramel55, Cox6a1, Tex30, Hjurp, Ppid, Phax, Med4, Cse1l, Pwp2, Caml, Kif2c, Slmap, Eif3m, Cnbp, Eif3e, Gm12463, Uggt1, Polr3a,
Snrpa1, Papola, Tut1, Cstf1, Paf1, Rgmb, Med8, Dtl, Nucleolin, Paics, Ing1, Strip1, Ndc80, Eif5, Rdh12, Tmem39b, Pdhb, Wdr70, Pdia4, Acvr2a, Hbp1, Ercc6l, Las1l, Wdr75, Slc25a4,
AC132444.2, Med6, Selenot, Prc1, Thumpd3, 1110059G10Rik, Zfp939, Coq5, Gins1, Rbm28, Zkscan14, Nup205, Taldo1, Tsc22d2, Tmed2, Usp32, Slc15a4, Rars1, Terf1, Slc30a5, Marchf7, Upf3b, Gmps, Tmem33, Ddx55

Gene set: Zygotic Activation-Dependent Clearance Mammals GSE128283 1
Study: GSE128283
